Set: nicergoline-2220
Species: Homo sapiens
Database: Harmonizome dataset CMAP Signatures of Differentially Expressed Genes for Small Molecules
Set type: small molecule perturbation
Association: gene-small molecule associations by differential expression of gene following small molecule perturbation
Measurement: gene expression by microarray

Increased expression (98):
HOXB2, P2RX1, COL13A1, TFF2, CAPN9, ZNF639, GNG3, ZNF358, SAG, INSIG1, CFP, CSNK1G1, CD48, ATP1A3, NUP88, BAZ1B, CTNS, IL1RN, ADGRE1, KLHL20, PTPRJ, HYAL1, TBR1, TRIM29, SEC24A,
PTAFR, RPGR, NTRK2, HES2, MED25, HOXA7, C3, CFHR4, DNASE1L2, MBD2, RLN1, KRT36, TIMP3, DGCR8, SLC4A7, TBC1D2, GPD1, RIN1, ALDH7A1, NME8, SOX30, SORBS1, PLCH1, FASLG, VCX2,
DLX2, EML2, SOCS1, RSPH14, SAMD9, PDE4DIP, GNG7, ATP2B2, MVD, MTMR8, CD40, ATP2B4, SYNJ1, RB1, FABP6, HMGCS1, SRPK2, CLIC5, AKT2, CRYBB2P1, H1-4, ALCAM, HERC3, SRSF5, PIK3IP1,
NSUN6, ZMIZ2, S100A8, CD70, NME5, KAT6A, SEMA6D, ICA1, CLDN17, SPTBN5, ASIC1, ZFP36L1, INO80B, CLEC2B, GLIPR1, KXD1, SUGP1, PEAK1, MAPK7, KIF25-AS1, SH3BP2, TSGA10, SNX13

Decreased expression (99):
EXO5, ZFHX3, IRS1, SLC9A1, FOSL1, HDAC11, LIME1, TEX30, OTUB2, PTPRU, HIRA, TMA16, MCOLN1, SUPT5H, PPT2, TNS2, EFHD2, KLHL27, CDON, B3GNT3, RAB3A, BAHCC1, ARHGEF16, PALM, NDE1,
TBC1D17, BTBD2, CYP2R1, AXIN1, ALPK1, PITPNM1, SCN1B, RAD54L2, GTF2H3, CEBPA, CLBA1, BGLAP, NFKBIL1, PIK3R2, CD82, KRT15, PRPH, MMP15, XRCC2, TYRP1, IRF2BP1, ZNF286A, CORO7, ACAD10, VCPIP1,
GPRC5D, ZNF282, MPHOSPH8, PADI1, PCDHB3, ZNF770, DENND4C, PTDSS2, ETNK2, H2BC4, TRMT2B, ITGA3, CDC42EP1, MGC12488, KRI1, ROBO3, IFT54, PEX26, SUZ12P1, SKA1, WNT10B, CD34, EPPK1, KDM8, TEAD3,
DIXDC1, DSCAM, DTX2, HPX, DNAJA4, GRTP1, SND1-IT1, ZNF37BP, TMPRSS4, FBXL2, ERN2, STIM1, DMTN, TRPM4, USP5, LAMB3, SIPA1, PAIP2B, DENND2B, ZNF611, ABHD18, PLIN3, NPTX1, KIF13A
